Organism: Homo sapiens
Source: Enrichr library LINCS L1000 Chem Pert Consensus Sigs
Set type: genes differentially expressed after treatment with a drug or compound
Resource: https://maayanlab.cloud/sigcom-lincs/#/Download

Up-regulated or higher (244):
CYC1, HSPA6, AMD1, PLA2G2A, NFATC4, LPAR2, CXCL9, MARK1, PCP4, ANXA1, DDX21, TUBB2A, SPOCK1, MRPL3, CYCS, BUB3, UBQLN2, ADH5, CPS1, SORBS2, CITED2, FGL2, ATP5MC3, SOD2, MRPS30,
RNF13, CCNB1, ARHGDIB, ACAA1, NBEA, ODC1, AFP, CIAO3, AUTS2, EPHA3, SYT1, UBE2G2, FCGR3B, MAGEA12, APOB, GASK1B, APBB2, MTUS1, PCDH9, TMSB15A, TXNL4A, TMEM158, TSPAN8, CCL8, DPYSL3,
ORM1, MT1F, S100A8, COL4A6, PFN2, ARHGEF18, CANT1, CYP27B1, POSTN, ATP6V1D, GPATCH8, POLG2, BCL11B, ACKR3, A2M, IL1R2, SFRP1, GPRASP1, RTCA, EIF3I, LANCL1, ZMAT3, ECT2, TOB1, TAF7,
ARHGEF3, HLA-DQA1, MYH11, MMP10, KCND3, C1S, EIF5A, ITGB1BP1, CD38, PIGB, VAMP2, BACE2, GLDC, POU2AF1, SOBP, RAD1, BEX1, GRIA2, ATP5F1B, KLHL23, CD320, PDGFRA, ZNF32, PTGER4, MAP4K4,
IKZF1, SLC4A4, ISCU, SPRY1, CTNND2, SOCS1, GZMA, COL3A1, CXCL5, THAP11, LMO4, STEAP1, CKAP4, SNX10, FAM120A, DTX4, DRC9, MZB1, MXRA7, TRIB2, MEST, NRN1, IQGAP2, KYNU, GBP1,
CCN1, DIPK1A, YWHAB, HSD17B6, NREP, ISG20L2, ST18, CD200, BHLHE41, S100A12, MSMB, NAP1L3, ERAP2, GAS1, ECHS1, ARG2, CHL1, KRT17, BPHL, TOX3, EPHX2, DCLK1, EPCAM, LEF1, BRIX1,
TF, CPE, CNDP2, PICALM, ZNF239, KCNJ16, HDDC2, FGFR3, IL32, TRIM9, SMS, SLC7A7, SSBP2, ADCY1, IL2RG, GALNT12, KCTD12, SH3BGRL, MAGEA3, STK39, CD72, KLF2, AKR1B10, CHI3L1, RHEB,
PTPRZ1, SNAP25, CXCL10, KCNJ15, HSD11B2, CDK19, SPCS1, DNA2, CRK, MAGEA6, IDO1, IRF1, PITX1, GOLM1, ANAPC5, MMP12, TMEM258, MAGEF1, SULT1C2, HMGCS1, FGG, PBX1, OSBPL10, PI3, SEC62,
CPM, HLA-DOB, TDG, OGN, C1RL, TUBB2B, EFEMP1, ARNT2, ENAH, PTPRN2, NFATC3, NUP37, BCAS1, FYB1, CXCL1, CD3E, HLTF, TWF1, GBP2, RHOB, RRS1, TMEM223, HMGN3, GIMAP4, EHBP1,
TMX2, ERBIN, SSX1, FGA, NQO2, CNN1, PDE1A, ZSCAN18, ITM2A, DIXDC1, YWHAQ, FZD3, EIF5B, DSTN, RASGRP1, RETREG1, LYZ, FABP1, KCNMB1

Down-regulated or lower (246):
ABCB1, ACKR1, ACTA1, ACTC1, ADIRF, ADORA2B, AHSP, AK1, AKR1C1, AKR1C2, AKR1C3, ANXA6, AQP1, AREG, ARHGEF12, ARMCX1, ASPH, AZGP1, BID, BST2, C2CD5, CALHM2, CALML5, CAMK2N1, CAP2,
CAPG, CCN3, CD36, CD37, CD52, CDC20, CDC42, CDH1, CFD, CHD1L, CHMP6, CHN1, CKM, CLCA2, CLCN3, CPA3, CSNK1A1, CTSK, CTSZ, CX3CL1, CXCL12, CXCL13, CXCL2, CYBA, CYTL1,
DAB2, DACH1, DAPK1, DCBLD2, DDX60, DEPP1, DHCR24, DHRS2, DLC1, DLK1, DSP, DST, EDEM1, EEF1A2, EIF4G3, ELK3, ELN, EMP2, ENPP1, EREG, EXT1, FABP4, FAR2, FASN, FAXDC2,
FBN2, FCER1A, FCGRT, FGFR4, FILIP1L, FXYD5, FXYD6, G0S2, GAS6, GATA2, GEM, GMPR, GNG11, GPER1, GPX3, GULP1, GYPC, HBD, HEATR1, HERC5, HERC6, HEY1, HLA-DMA, HOXB2, HOXB6,
HP, HPGD, ID3, IFI27, IFI35, IFI44, IFI44L, IFI6, IFIH1, IFIT1, IFIT2, IFIT3, IFITM1, IL6R, INPP4B, IRF7, IRF8, IRF9, ISG15, ITGB3, KIAA0232, KLF10, KLHL41, KRT14, KRT15,
KRT23, LAP3, LAPTM4B, LEPR, LGALS1, LGALS3, LGALS9, LPL, LTBP1, LXN, LY6E, MAN1A1, MANF, MGLL, MID1, MLPH, MMP11, MX1, MX2, MYL1, MYL2, MYO5C, MYOT, NEDD4, NETO2,
NNMT, NOTCH1, NOTCH2NLA, NRGN, NRIP1, NSDHL, NUSAP1, OAS1, OAS2, OAS3, OASL, OLFM4, PAPSS2, PDZD8, PENK, PERP, PLEKHM1, PPARG, PPBP, PSMD4, PTK7, PTN, PTPN13, PTPRE, PYCARD,
QPRT, RAPGEF2, RASA1, RBP1, RBP4, RBX1, REG3A, RFTN1, RIN3, RNASE1, RSAD2, S100A11, SCD, SCGB1A1, SCGB2A2, SDC1, SELENBP1, SEMA5A, SERHL2, SERPINB2, SH2B3, SIGLEC1, SLC2A1, SLN, SP100,
ST6GALNAC2, STAB1, STC2, STK10, TAF15, TARBP1, TARP, TBX3, TCN1, TDRD7, TENT5A, TFPI, TFPI2, THEMIS2, TIAM1, TIE1, TIMP1, TIMP3, TLE4, TMCC2, TMOD1, TNC, TNFRSF10B, TNFRSF11B, TNNC1,
TNNC2, TNNI2, TNNT1, TPPP3, TRHDE, TRIM14, TRIP6, TST, TXNDC9, TYMS, UBE2I, UGCG, UGDH, USP48, VAMP8, VDAC1, WASHC4, WDTC1, WIPI1, ZBTB18, ZC3HAV1

Gene set: D-Mannitol
